Organism: Homo sapiens
Source: Enrichr library LINCS L1000 Chem Pert
Set type: genes differentially expressed after treatment with a drug or compound
Resource: https://clue.io/

Up-regulated or higher (61):
- ACSBG1 (acyl-CoA synthetase bubblegum family member 1)
- FBXO11 (F-box protein 11)
- EDEM3 (ER degradation enhancing alpha-mannosidase like protein 3)
- EPN2 (epsin 2)
- SNTB2 (syntrophin beta 2)
- ADCYAP1 (adenylate cyclase activating polypeptide 1)
- F11R (F11 receptor)
- HDAC1 (histone deacetylase 1)
- ADH5 (alcohol dehydrogenase 5 (class III), chi polypeptide)
- ING1 (inhibitor of growth family member 1)
- MAP4K5 (mitogen-activated protein kinase kinase kinase kinase 5)
- GPR161 (G protein-coupled receptor 161)
- AMDHD2 (amidohydrolase domain containing 2)
- EN2 (engrailed homeobox 2)
- CFH (complement factor H)
- ATP11B (ATPase phospholipid transporting 11B (putative))
- DDIT4 (DNA damage inducible transcript 4)
- MOG (myelin oligodendrocyte glycoprotein)
- ZNF451 (zinc finger protein 451)
- SPP1 (secreted phosphoprotein 1)
- ACKR4 (atypical chemokine receptor 4)
- RPP38 (ribonuclease P/MRP subunit p38)
- APBB2 (amyloid beta precursor protein binding family B member 2)
- PAFAH1B1 (platelet activating factor acetylhydrolase 1b regulatory subunit 1)
- TRAPPC6A (trafficking protein particle complex subunit 6A)
- NIPSNAP1 (nipsnap homolog 1)
- EZH1 (enhancer of zeste 1 polycomb repressive complex 2 subunit)
- CEBPD (CCAAT enhancer binding protein delta)
- PRKAG2 (protein kinase AMP-activated non-catalytic subunit gamma 2)
- NUP210 (nucleoporin 210)
- PLS1 (plastin 1)
- C5 (complement C5)
- CCNA2 (cyclin A2)
- CA12 (carbonic anhydrase 12)
- INF2 (inverted formin 2)
- RBPMS (RNA binding protein, mRNA processing factor)
- ARID5B (AT-rich interaction domain 5B)
- CLCN7 (Cl-/H+ antiporter 7)
- EIF3G (eukaryotic translation initiation factor 3 subunit G)
- MARS1 (methionyl-tRNA synthetase 1)
- GULP1 (GULP PTB domain containing engulfment adaptor 1)
- NPRL3 (NPR3 like, GATOR1 complex subunit)
- P2RY13 (purinergic receptor P2Y13)
- CALM1 (calmodulin 1)
- ALOX5AP (arachidonate 5-lipoxygenase activating protein)
- PKP3 (plakophilin 3)
- ASMT (acetylserotonin O-methyltransferase)
- DPM2 (dolichyl-phosphate mannosyltransferase subunit 2, regulatory)
- CASP6 (caspase 6)
- GLP1R (glucagon like peptide 1 receptor)
- BCAT1 (branched chain amino acid transaminase 1)
- LSM14A (LSM14A mRNA processing body assembly factor)
- ARHGAP28 (Rho GTPase activating protein 28)
- ERG (ETS transcription factor ERG)
- ATF7IP (activating transcription factor 7 interacting protein)
- IFNA2 (interferon alpha 2)
- KARS1 (lysyl-tRNA synthetase 1)
- BAZ2A (bromodomain adjacent to zinc finger domain 2A)
- SEC61A2 (SEC61 translocon subunit alpha 2)
- DR1 (down-regulator of transcription 1)
- CCDC144A (coiled-coil domain containing 144A)

Down-regulated or lower (153):
ABHD2, ACTA1, ADAM5, ADCY1, ADGRA2, ADI1, ADSS2, AKT1, AMBRA1, AMD1, AMH, ANGPTL4, ANKHD1, ANKRD12, ANKRD27, ANKRD36BP2, ANXA3, AP1S1, APPBP2, APRT, ARAP3, ARF1, ARHGAP26, ARL1, ARL4A,
ARMC8, ARSB, ASNS, ASS1, ASTN1, ATN1, ATP2B1, ATP5MJ, ATP6AP2, ATP6V1D, BCAP29, BCL6, BTN3A1, C2CD2, C6orf62, C7, C8orf44, CASP10, CAST, CD320, CD47, CD84, CD86, CDC14A, CDC16,
CDC42EP3, CDKL5, CDKN2D, CHIC2, CIAO3, CLDN9, CLK4, CNGB3, CNOT4, COA1, COL5A1, COPZ1, COX5B, CPLANE1, CRK, CRNN, CRYBB1, DBN1, DCAKD, DCTN3, DEGS1, DENR, DLX4, DOCK5, DPY19L2P2,
DUSP3, EED, EIF4EBP1, ELAVL2, FAXDC2, FERMT2, FGFR2, FOLH1, FRAT2, FTSJ1, FUBP1, FXYD3, FXYD7, GABRG2, GABRR2, GAS7, GDF2, GFI1B, GK, GMIP, GNB3, GPATCH3, GPX1, GPX7, GRID2,
GRK3, GTPBP4, GUCY1A2, GYS1, H2AC4, H2AC6, H2AC8, H2BC5, HAO2, HAUS6, HGF, HLA-DRA, HTR3A, IFFO1, IKBKE, IL1B, IRF5, ITCH, ITIH3, KIF14, KIFBP, LAGE3, LINC00652, MYL9, NALF2,
NR4A2, NUP133, OXCT1, PAFAH1B3, PIP4K2B, PLD1, PLEKHH3, PLXNB2, PRPF18, PRR5, PSME2, PTPRC, REEP5, RPL39L, SHB, SMNDC1, SNHG20, SPTAN1, STAT5B, TFDP1, TGFBR2, TIMM17B, TRAPPC13, UBE2A, WASF3,
WASHC3, XK, ZC2HC1C

Set: CPC020 VCAP 24H-testosterone-10.0
